# Allantoin_MIA PaCa-2

Organism: Homo sapiens
Source: Harmonizome dataset Tahoe Therapeutics Tahoe 100M Perturbation Atlas
Set type: drug perturbation
Association: gene-drug perturbation associations by differential expression of gene following drug perturbation
Measurement: gene expression by RNA-seq

Allantoin perturbation in MIA PaCa-2 cell line (Tahoe Therapeutics)

Increased expression (100):
- GAPDH (glyceraldehyde-3-phosphate dehydrogenase)
- VIM (vimentin)
- TXNRD1 (thioredoxin reductase 1)
- GPRC5A (G protein-coupled receptor class C group 5 member A)
- ERRFI1 (ERBB receptor feedback inhibitor 1)
- EEF2 (eukaryotic translation elongation factor 2)
- HSP90B1 (heat shock protein 90 beta family member 1)
- TM4SF1 (transmembrane 4 L six family member 1)
- UBC (ubiquitin C)
- HSP90AB1 (heat shock protein 90 alpha family class B member 1)
- HSPA5 (heat shock protein family A (Hsp70) member 5)
- AHNAK (AHNAK nucleoprotein)
- LOC112694756 (uncharaterized LOC112694756)
- ASAP1 (ArfGAP with SH3 domain, ankyrin repeat and PH domain 1)
- IGF2BP3 (insulin like growth factor 2 mRNA binding protein 3)
- PHLDA1 (pleckstrin homology like domain family A member 1)
- FTH1 (ferritin heavy chain 1)
- ITGB1 (integrin subunit beta 1)
- WWTR1 (WW domain containing transcription regulator 1)
- BCAR3 (BCAR3 adaptor protein, NSP family member)
- EREG (epiregulin)
- JUN (Jun proto-oncogene, AP-1 transcription factor subunit)
- KMT2E (lysine methyltransferase 2E (inactive))
- CMIP (c-Maf inducing protein)
- PABPC1 (poly(A) binding protein cytoplasmic 1)
- NPM1 (nucleophosmin 1)
- MACF1 (microtubule actin crosslinking factor 1)
- DYNC1H1 (dynein cytoplasmic 1 heavy chain 1)
- MT1X (metallothionein 1X)
- RAI1 (retinoic acid induced 1)
- CAPRIN2 (caprin family member 2)
- EMP1 (epithelial membrane protein 1)
- SPAG9 (sperm associated antigen 9)
- PKM (pyruvate kinase M1/2)
- SMURF2 (SMAD specific E3 ubiquitin protein ligase 2)
- RTN4 (reticulon 4)
- BIRC3 (baculoviral IAP repeat containing 3)
- CTNNA1 (catenin alpha 1)
- TRIP12 (thyroid hormone receptor interactor 12)
- H1-0 (H1.0 linker histone)
- SLC4A7 (solute carrier family 4 member 7)
- HSPA8 (heat shock protein family A (Hsp70) member 8)
- MYH9 (myosin heavy chain 9)
- MKI67 (marker of proliferation Ki-67)
- PDIA6 (protein disulfide isomerase family A member 6)
- POTEF (POTE ankyrin domain family member F)
- SCD (stearoyl-CoA desaturase)
- LDHA (lactate dehydrogenase A)
- TOP2A (DNA topoisomerase II alpha)
- ASAP2 (ArfGAP with SH3 domain, ankyrin repeat and PH domain 2)
- USP9X (ubiquitin specific peptidase 9 X-linked)
- CENPF (centromere protein F)
- UAP1 (UDP-N-acetylglucosamine pyrophosphorylase 1)
- POM121 (POM121 transmembrane nucleoporin)
- CANX (calnexin)
- AP2B1 (adaptor related protein complex 2 subunit beta 1)
- SDC4 (syndecan 4)
- ARHGAP5 (Rho GTPase activating protein 5)
- IGF2BP2 (insulin like growth factor 2 mRNA binding protein 2)
- APP (amyloid beta precursor protein)
- SLC20A1 (solute carrier family 20 member 1)
- APLP2 (amyloid beta precursor like protein 2)
- EEF1A1 (eukaryotic translation elongation factor 1 alpha 1)
- HDLBP (high density lipoprotein binding protein)
- PCBP2 (poly(rC) binding protein 2)
- SPRY4 (sprouty RTK signaling antagonist 4)
- CAPN2 (calpain 2)
- SMC4 (structural maintenance of chromosomes 4)
- ITPR3 (inositol 1,4,5-trisphosphate receptor type 3)
- IQGAP1 (IQ motif containing GTPase activating protein 1)
- DNTTIP1 (deoxynucleotidyltransferase terminal interacting protein 1)
- ENO1 (enolase 1)
- ZEB1 (zinc finger E-box binding homeobox 1)
- PHLDB2 (pleckstrin homology like domain family B member 2)
- USP34 (ubiquitin specific peptidase 34)
- ATP2B4 (ATPase plasma membrane Ca2+ transporting 4)
- TMEM41B (transmembrane protein 41B)
- VCL (vinculin)
- PTPN12 (protein tyrosine phosphatase non-receptor type 12)
- SMAD3 (SMAD family member 3)
- CDCP1 (CUB domain containing protein 1)
- HNRNPA2B1 (heterogeneous nuclear ribonucleoprotein A2/B1)
- RCOR1 (REST corepressor 1)
- TOP1 (DNA topoisomerase I)
- YWHAZ (tyrosine 3-monooxygenase/tryptophan 5-monooxygenase activation protein zeta)
- PRKDC (protein kinase, DNA-activated, catalytic subunit)
- SRPK2 (SRSF protein kinase 2)
- PGK1 (phosphoglycerate kinase 1)
- CSNK1A1 (casein kinase 1 alpha 1)
- KPNA4 (karyopherin subunit alpha 4)
- SFPQ (splicing factor proline and glutamine rich)
- PRRC2B (proline rich coiled-coil 2B)
- DNAJB6 (DnaJ heat shock protein family (Hsp40) member B6)
- SLCO4A1 (solute carrier organic anion transporter family member 4A1)
- SERPINB9 (serpin family B member 9)
- EIF4A1 (eukaryotic translation initiation factor 4A1)
- UBR4 (ubiquitin protein ligase E3 component n-recognin 4)
- SHC1 (SHC adaptor protein 1)
- DNAJC5 (DnaJ heat shock protein family (Hsp40) member C5)
- PDIA4 (protein disulfide isomerase family A member 4)

Decreased expression (100):
TP63, NFAT5, RPL35A, SEMA3A, DLG1, HLA-B, TPT1, IL1RAPL1, RASSF8, GBE1, EFNA5, SEMA3C, RPL37A, WARS1, CADM2, CD44, RPL36, TMSB10, SP100, RPL26, RPS8, EPHA4, IMMP2L, RPL37, B2M,
RPL12, ESYT2, RPS19, WSB1, RPL31, RPL19, RPS12, RPL34, RPS3, RPS6, EHBP1, RIGI, EIF2AK2, TMSB4X, RPS10, RPL27, IFI6, RNF213, RPS24, IFIH1, RPL36A, RPL11, CSMD3, TNS3, RPL38,
RPS23, STAT1, LOC102724023, RPLP1, CFAP299, RPS28, RPS21, HDAC9, RPL35, PTMA, RPS29, ZDHHC14, NR2F1, RPS14, VDAC1, RPL9, RPLP0, MEF2A, ISG15, RPL23, ANKRD26, PARP14, MT2A, FTL, TANC2,
TRIM5, GNPDA1, DOCK11, RPLP2, DPH6, IGF2, PTPRF, DPYD, LRRC49, RPS25, IFITM1, FOXN3, TSC22D1, MYOF, RPL30, LGALS3, INPP4B, RAD51B, RPS27, BRINP3, TOMM20, IFIT3, RPL18, PMP22, IFITM3
